# CPC006 PC3 24H-(s)-(-)-bay k 8644-10.0

Organism: Homo sapiens
Source: Enrichr library LINCS L1000 Chem Pert
Set type: genes differentially expressed after treatment with a drug or compound
Resource: https://clue.io/

Up-regulated or higher (22):
PGRMC1, APMAP, CDK18, PRLH, SNTB2, KATNA1, KRT4, CCDC81, HUNK, YME1L1, AAK1, BTBD3, RELB, HLA-DRA, SEC61A2, PSMB5, KCNF1, GPATCH1, CDC42, CHAC1, IFT122, GCLC

Down-regulated or lower (6):
- CHD8 (chromodomain helicase DNA binding protein 8)
- CTTN (cortactin)
- DLEC1 (DLEC1 cilia and flagella associated protein)
- GRM1 (glutamate metabotropic receptor 1)
- RENBP (renin binding protein)
- RRP1B (ribosomal RNA processing 1B)
